XL-888
Homo sapiens, Harmonizome dataset LINCS L1000 CMAP Chemical Perturbation Consensus Signatures

Set type: small molecule perturbation
Association: gene-small molecule associations by differential expression of gene following small molecule perturbation
Measurement: gene expression by L1000 assay

Increased expression (1):
HSPD1
